A549 AMG-900 1ΜM 24H
Homo sapiens, Enrichr library Sciplex Drug Perturbation Signatures 2025

Set type: genes differentially expressed after treatment with a drug or compound
Resource: https://jaspar.elixir.no/

Up-regulated or higher (500):
ABCA1, ABCC2, ABCC4, ABHD3, ABTB3, ACER2, ACTN4, ADAM10, ADAM9, AFAP1, AGPAT4, AGR2, AHNAK, AHNAK2, AKAP13, AKR1C1, AKR1C2, AKR1C3, ALCAM, ALDH1A1, ALDH3A1, AMBRA1, ANK3, ANKRD28, ANKRD33B,
ANXA3, AP3B1, APOBEC3C, APPBP2, APTX, ARB2A, AREG, ARFGEF1, ARFGEF2, ARHGAP24, ARL15, ARMC9, ARMCX5-GPRASP2, ARSD, ASCC3, ASTN2, ASXL2, ATG7, ATP5F1E, ATP6V0E1, ATP8B1, ATXN10, AXL, B4GALT5, BABAM2,
BAX, BAZ2B, BCAS3, BCL2L1, BDNF, BDP1, BMPR2, BOD1L1, BSG, BTBD9, CA12, CALD1, CAMK1D, CAMK2G, CAPN1, CASTOR2, CCDC80, CCDC92, CCND1, CCND3, CD151, CD63, CD81, CDK19, CDK6,
CDPF1, CEBPZOS, CELSR1, CEMIP2, CERS4, CHKA, CHORDC1, CLHC1, CLU, CMIP, CNNM1, COL4A5, COX6A1, CPEB2, CPNE4, CRTC1, CST3, CTIF, CTSB, CTSD, CTSS, CTTNBP2NL, CYFIP2, CYRIB, DAG1,
DAPK1, DCAKD, DCBLD1, DCBLD2, DDB2, DGLUCY, DKK1, DNAAF9, DNMBP, DOCK5, DOCK8, DPY19L4, DRAM1, DSCAM, DSG2, DSPP, DTX2, DUSP5, DYNLRB1, EDEM2, EFNA5, EGFR, EHBP1, ELF3, EMC10,
EML2, EPB41, EPB41L1, EPC1, EPS8L2, ERC2, ESYT2, ETFA, EVA1C, EVL, EXOC6, EXOC6B, FADS2, FAM107B, FAM120A, FASN, FAT1, FBN2, FBXL20, FBXW7, FDXR, FER, FHIT, FLNB, FNDC3B,
FRAS1, FRMD5, FTH1, FTL, FZR1, GALNT10, GALNT2, GCNT2, GCNT3, GFRA1, GLIS3, GNAI1, GNB5, GPC1, GPC6, GPHN, GPX2, GSK3B, GULP1, HECW1, HERC4, HHAT, HKDC1, HMGCS1, HMOX1,
HSP90B1, HSPG2, IDH1, IFT81, IGF1R, IGFBP3, IGFBP4, IGFBP6, IGFBP7, IGSF1, IGSF11, IL18, IMMP2L, INAVA, INPP4B, INTS4, ITFG1, ITGA3, ITGB5, ITM2C, ITSN1, JAKMIP3, JARID2, KCNH8, KDELR2,
KDM4B, KIAA0319L, KIAA1671, KIFC3, KIRREL3, KMT2C, KRT18, KRT19, KRT8, KSR1, L3HYPDH, LAMB1, LARGE1, LARP4, LATS2, LDAH, LGALS3BP, LMAN2, LPIN1, LPP, LRMDA, LRRC28, LUZP1, MACF1, MACROD2,
MAML2, MAML3, MAP1B, MAP2K6, MAP3K8, MAP4K4, MAP4K5, MAP7, MAPK8IP3, MAST4, MATN2, MBD5, MCFD2, MDM2, MEGF8, METTL8, MFGE8, MFHAS1, MGST1, MGST3, MICAL3, MKLN1, MLEC, MMP24, MRTFA,
MSI2, MTG2, MTOR, MUC13, MVP, MYL6, MYO15B, MYO1B, MYO1E, MYOF, NBEAL1, NBPF15, NCOA3, NDUFAF6, NECTIN3, NEDD4L, NEO1, NFAT5, NFATC3, NFYC, NIBAN2, NIPAL2, NLGN4Y, NME1, NOPCHAP1,
NOVA1, NR3C1, NR5A2, NRCAM, NRG1, NRIP1, NRP2, NSD1, NTN4, NUAK2, NUDT5, OFD1, OPN3, OSBPL9, PACSIN2, PAPPA, PARD3B, PARD6B, PBX1, PCDH9, PCED1B, PCLO, PCM1, PCNX1, PCNX2,
PCNX4, PDCD6IP, PDE7A, PDE7B, PDGFD, PDSS2, PDXK, PDZD8, PFN1, PGPEP1, PHYKPL, PICALM, PLCB1, PLCE1, PLCH1, PLD5, PLEC, PLXNB2, POF1B, POLR1A, PPIB, PPM1B, PPM1D, PPM1H, PRAG1,
PRDM5, PRICKLE2, PRKCE, PRKX, PROCR, PRSS23, PRXL2A, PTBP3, PTEN, PTPRM, PTPRU, RAB10, RAB3GAP1, RAB5A, RAD52, RBM47, RBMS2, RERE, REV3L, RFX3, RFX7, RGS20, RHOC, RILPL1, RILPL2,
RNF170, RNF19A, RNF43, RORA, RPL10A, RPL11, RPL13A, RPL15, RPL3, RPL31, RPL37, RPL5, RPLP0, RPLP2, RPS11, RPS14, RPS19, RPS2, RPS27, RPS27L, RPS3, RPS6KB1, RPS6KC1, RPS9, RRM2B,
RTN4RL2, S100A10, S100A6, SAMD4A, SARAF, SCAF1, SCD, SCFD1, SDC1, SEMA3C, SERINC5, SERPINE1, SFT2D2, SFTPA2, SGCD, SHTN1, SIPA1L3, SLC27A2, SLC29A3, SLC30A6, SLC33A1, SLC35B1, SLC35E2B, SLC35E3, SLC35F3,
SLC38A6, SLC38A7, SLC39A6, SLC43A2, SLC45A4, SLC7A11, SLC7A2, SLC7A6, SLC7A7, SLFN5, SLIT3, SMG6, SMIM14, SMOC1, SMURF1, SMYD3, SNX19, SOCS5, SP100, SPOPL, SPTBN1, SRGAP1, SRGAP2, STARD13, STAT3,
STAT6, STK32B, STOM, STX1A, STX2, SULF2, SVIL, SWAP70, SYT1, SYTL2, TANC1, TANC2, TANGO6, TBC1D5, TCP11L1, TFF1, TFPI2, TGFB2, TGFBR2, THSD4, TIAM2, TIGAR, TKT, TLN1, TM4SF20,
TM4SF4, TM7SF3, TMCC1, TMEM131, TMEM184B, TMEM260, TMOD3, TMPRSS4, TMSB10, TNFAIP8, TNFRSF10B, TNFSF9, TNS3, TOB1, TOP6BL, TPD52L1, TRAM1, TRIM33, TRIML2, TRIO, TXNRD1, UBAP1, UBE2H, USP53, VEZF1,
VEZT, VPS13A, VPS13C, VPS13D, VPS35, VPS53, VRK2, VTI1A, WDFY3, WWC1, WWC3, XPC, XPR1, ZBTB20, ZC3H12C, ZDHHC9, ZFHX3, ZFYVE16, ZHX3, ZMAT3, ZMYND8, ZNF461, ZNF655, ZP3, ZSWIM6

Down-regulated or lower (498):
PEAK1 CKAP5 HJURP SYNJ2 HERC1 MED13L CMTM4 GOSR1 UBE2D2 LRPPRC YME1L1 ASPM PNKP BRCA1 TGIF1 PRRC2C SLTM SMC5 SRRM2 AFG2A FRS2 TTC28 RGS3 KMT2A NR6A1
CCNT1 DIAPH3 YWHAE SPATS2 KHDRBS1 ENO1 PDLIM5 GALNT15 RASA2 MIPOL1 NRP1 RHPN2 DCAF6 RAI1 NUDC CEP112 FN1 H3-3B ATP11C PDE4B YWHAQ DENND4C NUCKS1 CUX1 KPNB1
IQGAP2 BRD4 SPIDR CHD1L IRS2 SH3KBP1 UNC13B WDHD1 RPS6KA3 PTK2 ST6GAL2 SEC11A ANLN PKM SLC38A2 SUPT16H NDC1 BIRC6 XRCC6 CSGALNACT1 BRD7 LARP1 NTRK3 RPL19 UBE3C
DNAJC5 GNB1 THSD7A HSPA9 CACNA1D LPGAT1 AKAP10 CEP89 SOS1 RTN4 LMNB2 STK24 CDK13 VIM AP1S3 CTCF ATP1B3 CENPK PPP4R1 HACD3 CDK5RAP2 SHARPIN GLYR1 AGFG1 UBE2E1
ARID1B GRB2 ABCC1 WWOX FARS2 FTO PRPF38B PACS1 PRC1 CCDC88A BRIP1 SLC12A2 DNA2 RBM25 MUC5AC NPLOC4 BRAF HIP1 TCF12 CMSS1 PDE10A GEN1 ANKRD44 MYADM COG7
ADGRA3 SF3B3 AMIGO2 KIF4A MRTO4 EIF2AK2 CHD1 RFWD3 SLC23A1 PNPT1 NIPBL NAP1L1 CRK TBC1D8 LRRFIP2 NFIA AFTPH INVS AKR1B10 RNF138 MELK LRRFIP1 RPLP1 SFXN5 TRA2A
MYO1D NRF1 TJP1 TMEM245 SEPTIN6 FAM168B GRAMD1B NQO1 RBFOX3 ICE2 NUP210 NR2C1 NUP107 SHANK2 PARD3 PDE4D GPCPD1 PTGR1 ZC3HAV1 RNF13 ROCK1 AOPEP WDR62 POTEF AKT3
ARHGAP26 PTPN12 SIK3 PSME3IP1 DCAF10 FUS FBXO17 IPO7 MAPKAP1 CDKAL1 ELP4 RBL1 NCOR2 HNRNPUL1 CSNK2A2 JMJD1C DHDDS RHOBTB1 SKIL NSD2 TPT1 ANO6 HP1BP3 ARHGEF12 NR4A1
SLC25A13 PRELID2 EEF1D NEIL3 FANCA PLEKHH2 G3BP1 PAFAH1B1 CASP8AP2 QRICH1 GLG1 YWHAG TACC3 RBMX CP EGLN1 FYCO1 ADAMTS10 BAZ1B PRRC2B MSH2 TRAPPC9 PTPN3 ABCD3 AP1G1
CALU H4C3 CENPE MCM8 PER2 POLK SNX1 CSE1L WDR43 ARID2 SNRPA ZCCHC7 CACNA2D1 CNTNAP3B SETD5 GSR UBE2K PSD3 TRAF3 FGG MDM4 CCDC57 LSM14A MCU PCDHB16
GMDS ANAPC11 SRPK2 SP3 NCAPD2 RSRC1 TNFRSF1A ZFAND3 KNTC1 MKI67 RRM1 ALDH3A2 SH3D19 TTC3 IREB2 CLIC4 SERPINA2 AURKA PANK3 ANKRD17 WAC KLF12 KIF18A CENPP LUC7L3
PUM2 KCMF1 MAST2 CERS6 ZNF638 IPO9 APPL2 FCGBP SH2D4A AQR PRKCA PLA2G4A TBC1D22A ACACA HNRNPR XPO5 TENT4A KNL1 SCAF4 TNPO1 PTBP1 FANCI XRN2 ERC1 HSP90AA1
BICD1 FAR1 NUP214 HNRNPA2B1 UBE2G1 GGNBP2 PRR11 SSH2 GPATCH8 LOC112694756 ARMH3 NT5C2 KRT81 SIN3A CENPF DARS1 TOM1L1 PPP1R13B NUP160 NFATC2IP SELENOI KIF13B MMS22L UBE3A VPS54
CTDSPL2 RPL27A METTL16 TBL1X NUSAP1 FKBP5 DIS3L2 MYO19 GAPDH KANSL1 MAVS ACTG1 SCAF11 NOP58 MCM4 ATP1B1 ADD3 SMC3 BBX R3HDM1 MSH3 UPF2 MBNL1 NSRP1 CCDC138
LMBR1 RASSF8 EAPP SRPK1 NCAPG2 HLTF CNTN1 RABL6 NUDT19 XPO1 ARID4B TUBGCP5 BRI3BP CPLX2 GDI2 ARHGEF2 NVL UGDH ORC5 TPX2 PRDX1 DTL TFCP2 USP34 UBAP2
DEK PSMF1 SF3B1 RAPH1 ANP32B CEP55 USP47 CADM2 KIF14 YY1 DDX6 PMEPA1 AGTPBP1 TOP2A ABL2 IARS1 TXN2 RHOA MARCKS PKN2 ARHGAP11B HMMR ATP9A RBBP8 SMU1
WNK1 PLEKHA6 GNPDA1 PM20D1 NRDC AHI1 CAVIN1 SPAG9 MUC5B ATAD2 ARID1A FSTL4 SMIM44 FBL CYP24A1 HELLS HM13 PRKDC RAD21 JPT1 AATF GCLC POLE PAWR TAF15
CYSTM1 CHD7 NUP88 RPS5 GRAMD1A MPRIP KIF11 WASF2 GTSE1 KIF18B LMNA CEP128 ARHGEF28 TBK1 GATAD2A HIPK2 CNKSR3 BMPR1B EML4 ITCH ATAD5 TM9SF3 ECT2 EMSY TUBA1B
PPP1R12A TPM4 SGO2 EIF4G3 SMC4 DGKD OPHN1 GLB1 RSF1 TPST1 RSPO3 NUP98 PRIM2 SAE1 TMTC2 PRPF3 ELF2 FGA TACC2 TUBB ABCC3 CEP170 RNF216 POLA1 NUFIP2
RRAS2 SMARCA1 KIF13A FILIP1 TPM3 FAF1 PAQR5 PPRC1 ZRANB3 ZNF644 SREBF2 DLGAP5 SRSF10 MYO10 IBTK PDE8A GABPB1 UBE2E2 SNRNP70 GMPS FOXP1 ERRFI1 MTUS1
